Gene set: RAB39B
Organism: Homo sapiens
Source: Harmonizome dataset CM4AI KOLF21J CRISPRi Gene Perturbation Atlas
Set type: gene perturbation
Association: gene-gene perturbation associations by differential expression of gene A following perturbation of gene B
Measurement: gene expression by RNA-seq
RAB39B, member RAS oncogene family. This gene encodes a member of the Rab family of proteins. Rab proteins are small GTPases that are involved in vesicular trafficking. Mutations in this gene are associated with X-linked mental retardation. [provided by RefSeq, Aug 2013] (NCBI Entrez Gene Database, 116442)

Increased expression (218):
RAB44, PGAM4, FGL1, CRB1, TSGA13, SOX14, KRT20, CCNB3, RRAD, TMEM191B, OR4F17, IZUMO3, GLS2, FPR2, SLC22A10, P2RY6, GPR4, LY86, ZACN, MYBPHL, ALB, NYAP2, MTTP, CEP295NL, NPIPA3,
SETSIP, NAA11, CRYGB, B3GNT8, AVP, MRC1, TP53TG5, GYS2, PNOC, CPB2, NLRP10, NEU4, C19orf67, SHCBP1L, TAL2, SLC23A3, PTGFR, POSTN, TRPV3, C3orf22, GSTT2, OAS1, FAM240C, ALDOB, GPX6,
CLDN14, HTRA4, PLN, TCERG1L, SPRR2E, SPATA31G1, CEACAM8, SULT1B1, SQOR, CCDC9B, CPNE8-AS1, MAP3K4-AS1, TMEM238L, MARCHF11, MEIOSIN, GARIN6, H2BC3, CCN6, CFAP65, TBC1D3L, APOBEC3G, CFAP45, KLRF1, APOBEC1, SLAMF1,
TFEC, C10orf67, SLC22A25, MAL, TEX101, PIWIL1, ASIC3, PRDM7, PROX2, IFIT1B, UGT1A10, PROZ, BDKRB2, FOXC2, XKR3, ZNF705B, ARL14EPL, CLDN5, TNFSF9, SMIM22, SLC7A9, KAZALD1, GOLGA6D, TREH, NPBWR1,
CDH10, HUS1B, EMP1, APBB1IP, KLF2, GLOD5, TIGIT, PDCL2, NACA2, PALMD, SHOX2, OPRK1, DYDC1, GPR12, C11orf91, SHISA4, P2RY13, SOSTDC1, UBXN10, LHX3, KCTD16, C1orf105, EFCAB12, KLHDC1, CCDC78,
ADRA2A, OR14J1, SYNGR4, LYL1, VWA7, HRCT1, NFKB2, PLA1A, ZFP92, KLK4, LRRC15, NTN5, LY6G6C, CD80, POU3F3, FUT6, ANGPTL3, ANGPTL6, MAGEA9B, HHIPL2, TRAF3IP3, KCTD4, SSX5, ANXA8, CYP2C19,
GLRA1, SLC51B, TUBAL3, OR56B1, ICAM2, CARD9, SLC22A9, ONECUT3, CEACAM16, AGRP, IHH, EPHB3, RNASE6, GPR78, SOST, FAM25G, USP15, UPF3B, MISP3, HHEX, C3orf18, TMEM139, ATG7, PPFIA1, ACTN2,
ZNF696, TMEM209, FGFRL1, SNCA, ZNF141, EPB41L4A, CD8B, C1QL2, C1QL3, ABRAXAS1, ERAS, FBXO8, MIDN, CLPP, ZNF621, RNF10, ATP6V0C, ZNF93, SRSF9, PIM1, RBM7, ANKEF1, RAD51C, PLPP2, LARGE2,
STK26, RRM1, PKNOX1, MTA1, TM2D2, LCLAT1, FXYD1, IL1RAP, KNSTRN, SF3B5, JAZF1, CCDC171, CKAP2, CHMP6, POLR2E, RPLP0, ITPR1, CWF19L1

Decreased expression (79):
ADCY4, PODN, RUNX3, HPD, ACTA1, VSTM2A, IFIT2, MEX3B, FUT3, ZNF534, CACNA2D4, GLUD2, FRMPD3, NPPC, BAIAP2L2, FGF4, TRIM11, FAM216B, H2BC7, KCNA7, ARSD, GADL1, CCN3, DRP2, NUDT3,
CFP, CISH, NR4A3, AVIL, PABPC1L2B, ZNF253, LAG3, SCML1, SH2D5, UGT3A2, SPTLC3, FBXO15, SSUH2, TRHR, ZNF491, RAB5A, FARS2, MRPL32, ZBTB34, MRPL41, SRP54, ANKRD9, TBCCD1, CWC22, GUF1,
PCDH11X, NUMB, RAB8B, KCTD17, C17orf100, ABTB2, PCSK9, SYT2, CCL2, IGSF10, BARX1, DNAH7, TNRC6A, GFRA3, HES3, KLK1, POC1B-DUSP6, NOVA2, KAT7, BCL7C, R3HDM2, PICK1, KLHL26, TIMM44, PTPN1,
SLC14A1, RAB39B, COL1A2, ALG2
